Set: CPC020 HA1E 6H-BRD-K06666320-10.0
Species: Homo sapiens
Database: Enrichr library LINCS L1000 Chem Pert
Set type: genes differentially expressed after treatment with a drug or compound
Resource: https://clue.io/

Up-regulated or higher (95):
- NUBP2 (NUBP iron-sulfur cluster assembly factor 2, cytosolic)
- AKR1C1 (aldo-keto reductase family 1 member C1)
- CIB2 (calcium and integrin binding family member 2)
- MSRA (methionine sulfoxide reductase A)
- GOLGA1 (golgin A1)
- PKLR (pyruvate kinase L/R)
- ARPP19 (cAMP regulated phosphoprotein 19)
- JUN (Jun proto-oncogene, AP-1 transcription factor subunit)
- ITGA2B (integrin subunit alpha 2b)
- ITIH3 (inter-alpha-trypsin inhibitor heavy chain 3)
- PRPF18 (pre-mRNA processing factor 18)
- AP1S1 (adaptor related protein complex 1 subunit sigma 1)
- CEP97 (centrosomal protein 97)
- ALDH1A3 (aldehyde dehydrogenase 1 family member A3)
- CHML (CHM like Rab escort protein)
- DPF2 (double PHD fingers 2)
- LAMB4 (laminin subunit beta 4)
- WDR59 (WD repeat domain 59)
- IFNW1 (interferon omega 1)
- CRTC1 (CREB regulated transcription coactivator 1)
- PTPN22 (protein tyrosine phosphatase non-receptor type 22)
- CR2 (complement C3d receptor 2)
- AGER (advanced glycosylation end-product specific receptor)
- MAPKBP1 (mitogen-activated protein kinase binding protein 1)
- CD82 (CD82 molecule)
- CCNC (cyclin C)
- ITGB4 (integrin subunit beta 4)
- REEP4 (receptor accessory protein 4)
- PPP2R5D (protein phosphatase 2 regulatory subunit B'delta)
- AFF1 (ALF transcription elongation factor 1)
- COPZ1 (coat protein complex I subunit zeta 1)
- DCAF11 (DDB1 and CUL4 associated factor 11)
- ARHGAP19 (Rho GTPase activating protein 19)
- HNRNPA3 (heterogeneous nuclear ribonucleoprotein A3)
- BTG1 (BTG anti-proliferation factor 1)
- LOX (lysyl oxidase)
- CBLB (Cbl proto-oncogene B)
- HIC2 (HIC ZBTB transcriptional repressor 2)
- HUS1 (HUS1 checkpoint clamp component)
- NPEPL1 (aminopeptidase like 1)
- CDK19 (cyclin dependent kinase 19)
- F3 (coagulation factor III, tissue factor)
- UBR5 (ubiquitin protein ligase E3 component n-recognin 5)
- PRR16 (proline rich 16)
- HUNK (hormonally up-regulated Neu-associated kinase)
- PRPSAP2 (phosphoribosyl pyrophosphate synthetase associated protein 2)
- APOA1 (apolipoprotein A1)
- KLHL20 (kelch like family member 20)
- FGFR3 (fibroblast growth factor receptor 3)
- TBC1D1 (TBC1 domain family member 1)
- NR3C2 (nuclear receptor subfamily 3 group C member 2)
- NOS2 (nitric oxide synthase 2)
- ID3 (inhibitor of DNA binding 3)
- PLGRKT (plasminogen receptor with a C-terminal lysine)
- CLOCK (clock circadian regulator)
- CRAT (carnitine O-acetyltransferase)
- ZNF79 (zinc finger protein 79)
- NR3C1 (nuclear receptor subfamily 3 group C member 1)
- FAIM (Fas apoptotic inhibitory molecule)
- AAMDC (adipogenesis associated Mth938 domain containing)
- CCND2 (cyclin D2)
- RREB1 (ras responsive element binding protein 1)
- FGFR2 (fibroblast growth factor receptor 2)
- WNT7A (Wnt family member 7A)
- POLB (DNA polymerase beta)
- ACAA2 (acetyl-CoA acyltransferase 2)
- HDGFL3 (HDGF like 3)
- ZNHIT6 (zinc finger HIT-type containing 6)
- TSR3 (TSR3 ribosome maturation factor)
- LMO4 (LIM domain only 4)
- TFPI (tissue factor pathway inhibitor)
- RPA1 (replication protein A1)
- EDA (ectodysplasin A)
- AKT2 (AKT serine/threonine kinase 2)
- NRP1 (neuropilin 1)
- DGUOK (deoxyguanosine kinase)
- ELP4 (elongator acetyltransferase complex subunit 4)
- CD164 (CD164 molecule)
- ASS1 (argininosuccinate synthase 1)
- CALHM2 (calcium homeostasis modulator family member 2)
- OPRM1 (opioid receptor mu 1)
- DENND2A (DENN domain containing 2A)
- SASH3 (SAM and SH3 domain containing 3)
- SYNRG (synergin gamma)
- ATXN2L (ataxin 2 like)
- CYP39A1 (cytochrome P450 family 39 subfamily A member 1)
- IER3IP1 (immediate early response 3 interacting protein 1)
- CCNH (cyclin H)
- ID4 (inhibitor of DNA binding 4)
- DIMT1 (DIM1 rRNA methyltransferase and ribosome maturation factor)
- HBB (hemoglobin subunit beta)
- HCK (HCK proto-oncogene, Src family tyrosine kinase)
- WASHC3 (WASH complex subunit 3)
- IFT81 (intraflagellar transport 81)
- AHCYL2 (adenosylhomocysteinase like 2)

Down-regulated or lower (170):
ACTL7A, ACTN2, ADAM23, ADCK2, ADCY2, ADGRL4, AFM, AHNAK, AICDA, AKAP13, AKR1C1, ALX3, ANKHD1, ANPEP, ANXA5, AOX1, APBA2, ARHGAP25, ARHGAP28, ARHGAP32, ARID4A, ARL15, ARSB, ARSL, ASAH1,
ASB1, ASPN, ATG4B, ATG9A, ATXN7L1, B3GALNT1, BBS9, BCAT2, BGN, BLMH, BLOC1S1, BRD4, BRF2, BTF3P11, BTG1, CA12, CALM1, CAPZA2, CARMIL1, CASP3, CAT, CBR3, CCDC25, CCHCR1, CCKBR,
CCN2, CCND3, CCT6B, CCT8, CD28, CD84, CD86, CD8A, CDC14B, CEACAM5, CENPC, CEP135, CHI3L1, CLDN11, CLEC16A, CNPPD1, COPS7A, CRAT, CRBN, CREB3L1, CREBL2, CRYZL1, CSNK1A1, CTSF, CUL4B,
CUL9, CUX1, CUX2, CYP27B1, CYP3A5, DAXX, DEGS1, DEPDC5, DMAC2, DMAC2L, DMXL2, DNAI2, DNAJA3, DNAJC4, DNAL4, DNASE1L1, DOK4, DYNC2LI1, EED, EIF2B1, EIF4A1, EML3, EML4, FAR2, FKBP4,
FKSG49, FLOT1, FOXA2, FPR3, FTCD, GALNS, GAS2, GBX2, GET1, GHRHR, GJB1, GNA12, GNAL, GNAO1, GNAS, GNAT1, GNG11, GNPAT, GRIN1, H1-1, HAND2, HESX1, HROB, HTATSF1, IGSF9B,
INPP1, ISL1, ISOC1, ITGB3BP, JADE2, JMJD6, KHDC4, KIF5C, KLF9, LIPA, LYRM1, MAP2K5, MNAT1, MOK, MYO1F, NNT, NPEPL1, NRG1, NUDT21, PAPPA2, PHGDH, PHKG2, PRDX6, PTPRK, PUM2,
RAD9A, RALA, RPN1, RPS5, SDHB, SGCB, SORBS3, SPAG7, SQOR, STAT3, STAT5B, TAF1C, TIMP2, TLCD3A, TOX4, TRAK2, TSR3, TWF2, UTP25, ZNF586
